# CB-10-UX80_1uM

Organism: Homo sapiens
Source: Harmonizome dataset NIBR DRUG-seq U2OS MoA Box Gene Expression Profiles
Set type: drug perturbation
Association: gene-drug perturbation associations by differential expression of gene following drug perturbation
Measurement: gene expression by RNA-seq

Dose=1uM (Novartis)

Decreased expression (1):
- STOML2 (stomatin like 2)
